Organism: Homo sapiens
Source: Harmonizome dataset Carcinogenome Chemical Perturbation Carcinogenicity Signatures
Set type: small molecule perturbation
Association: gene-small molecule perturbation associations by differential expression of gene following small molecule perturbation
Measurement: gene expression by L1000 assay

Increased expression (6):
- ST6GALNAC2 (ST6 N-acetylgalactosaminide alpha-2,6-sialyltransferase 2)
- CIAO3 (cytosolic iron-sulfur assembly component 3)
- CXCR4 (C-X-C motif chemokine receptor 4)
- MICALL1 (MICAL like 1)
- SLC66A2 (solute carrier family 66 member 2)
- KRT16 (keratin 16)

Decreased expression (9):
- PLIN2 (perilipin 2)
- TM9SF3 (transmembrane 9 superfamily member 3)
- DDX10 (DEAD-box helicase 10)
- DHRS7 (dehydrogenase/reductase 7)
- IER3 (immediate early response 3)
- RBM34 (RNA binding motif protein 34)
- TAOK3 (TAO kinase 3)
- TCF21 (transcription factor 21)
- TOMM20 (translocase of outer mitochondrial membrane 20)

Set: CRCGN015_HEPG2_48H:P12
megestrol 11.07 um perturbation at 48 h in HEPG2 (Carcinogenome)
